# Differentially Expressed Soluble Proteins In Hippocampus Of 5 Wk R6/2 Mice PXD004973

Organism: Mus musculus
Source: Enrichr library HDSigDB Mouse 2021
Set type: gene signatures collected for Huntington's disease research
Resource: https://www.hdinhd.org/

Genes (156):
Ralgapb, Tvp23b, Grb14, H3c2, Pds5a, Prkx, Plbd2, Sptb, Plppr3, Usp7, Lurap1l, Gas6, Ap3m2, L3mbtl3, Utrn, Nrp2, Timeless, Aup1, Skil, Cpped1, Dctpp1, Adgrl3, Mvk, Sdr39u1, Prkrip1,
Cux1, Slc39a7, Lss, Aplp1, Grid2, Rpa2, Dip2b, Tnc, Wiz, Hykk, Smndc1, Pex5l, Bst1, Cep162, Paqr4, Pip5k1b, Fer, Fkbp1a, Zfhx3, Prkacb, Arfgef3, Rpp25l, Omp, Acp1, Cep164,
Asap1, Ybx3, Dmac1, Pak6, Glmp, Esam, Zfyve27, Ccndbp1, Flywch1, Pop4, Cdkn2b, Lrp8, Fra10ac1, Rictor, Mier1, Ccnc, Smyd3, Nme6, Wdr20, Cept1, Btbd7, Klhdc7a, Dus2, Spock3, Smoc1,
Rad51b, Dapp1, Sarnp, G2e3, Syncrip, Stat5a, Six3, Bend5, Elk1, Arfgap3, Vps53, Kdm4a, Chst11, St7l, Arfgap1, Clip1, Mta3, Tra2a, Zfand2b, Katnal2, Orc3, Rtp4, Arl16, L2hgdh, Scyl3,
Hcn2, Galnt13, Pnisr, Abhd15, Ubr1, Fgr, Riox1, Pex11a, Eef1d, Pmm2, Cdc7, Dph5, Fbxl8, Fam120c, Polr2k, Isg20l2, Krt23, Snip1, Hrh3, B4galnt4, Rbks, Pkp4, Arhgap10, Rpap3, Ubxn7,
Sf3b2, Pole2, Afg2a, Fam219a, Fam114a1, Ywhae, H3c6, H3c15, Camk2d, Egflam, Sirt4, Sh2b2, Dio2, Naa38, Esrrg, Arhgap19, Fam98a, Zswim9, Nubp2, Rab26, Bcar1, Ptov1, Klhl17, Sema3b, Golga7b,
Arpc1b, Aoah, Unc13a, Arl4c, Prim2, Pmvk
